BE-61-OB65_1uM
Homo sapiens, Harmonizome dataset NIBR DRUG-seq U2OS MoA Box Gene Expression Profiles

Dose=1uM, 2-(Pyridin-4-Ylmethylamino)-~{n}-[3-(Trifluoromethyl)phenyl]benzamide, Angiogenesis Inhibitors;VEGFR-2 (FLK-1/KDR) Inhibitors;VEGFR-3 (FLT4) Inhibitors;Inhibitors of Signal Transduction Pathways targeting FLT4, KDR (Novartis, 6398883)

Link: https://pubchem.ncbi.nlm.nih.gov/compound/6398883
Set type: drug perturbation
Association: gene-drug perturbation associations by differential expression of gene following drug perturbation
Measurement: gene expression by RNA-seq

Increased expression (3):
PPIH GAPDH TMSB10
